BRD-K29173907_-666_A375_6.0_h_10.0_um
Homo sapiens, Harmonizome dataset LINCS L1000 CMAP Signatures of Differentially Expressed Genes for Small Molecules

Set type: small molecule perturbation
Association: gene-small molecule associations by differential expression of gene following small molecule perturbation
Measurement: gene expression by L1000 assay

Increased expression (36):
- 1060P11.3
- ADD3 (adducin 3)
- AKR1B1 (aldo-keto reductase family 1 member B)
- CCL18 (C-C motif chemokine ligand 18)
- CCNE2 (cyclin E2)
- CD40 (CD40 molecule)
- CD52 (CD52 molecule)
- CDKN1C (cyclin dependent kinase inhibitor 1C)
- COL11A1 (collagen type XI alpha 1 chain)
- CXCL12 (C-X-C motif chemokine ligand 12)
- CYBA (cytochrome b-245 alpha chain)
- CYFIP2 (cytoplasmic FMR1 interacting protein 2)
- DDIT4 (DNA damage inducible transcript 4)
- DDX21 (DExD-box helicase 21)
- DHCR24 (24-dehydrocholesterol reductase)
- DNAJB1 (DnaJ heat shock protein family (Hsp40) member B1)
- EIF5A (eukaryotic translation initiation factor 5A)
- ERBB3 (erb-b2 receptor tyrosine kinase 3)
- FEZ1 (fasciculation and elongation protein zeta 1)
- FOLR1 (folate receptor alpha)
- HOXD1 (homeobox D1)
- JADE2 (jade family PHD finger 2)
- LXN (latexin)
- MAMLD1 (mastermind like domain containing 1)
- MAPT (microtubule associated protein tau)
- NR4A2 (nuclear receptor subfamily 4 group A member 2)
- NTS (neurotensin)
- ODC1 (ornithine decarboxylase 1)
- PLAAT3 (phospholipase A and acyltransferase 3)
- SERPINB9 (serpin family B member 9)
- SGK1 (serum/glucocorticoid regulated kinase 1)
- SLC1A1 (solute carrier family 1 member 1)
- SOX2 (SRY-box transcription factor 2)
- TFPI (tissue factor pathway inhibitor)
- TIMM17B (translocase of inner mitochondrial membrane 17B)
- TXNDC9 (thioredoxin domain containing 9)

Decreased expression (40):
HBB, PLA2G2A, TLR4, SNX7, TFAP2A, PDIA3, DACH1, IGHD, DIO2, PLS3, CLCA1, BEX1, MEIS2, ENO1, GJA1, SPINK1, FCGBP, SPRED2, SPRY2, RNF167, SPARCL1, MMP12, LMO4, IER3, BHLHE40,
GASK1B, IGFBP3, DKK3, CD24, CHI3L1, ALOX5AP, F3, GPM6A, GLUL, ITPR1, SERPINB2, AUTS2, CLU, SLC16A3, TSPAN5
